Silenced gene: TMEM198
Species: Homo sapiens
Database: CM4AI KOLF21J CRISPRi Gene Perturbation Atlas, Harmonizome

Up-regulated genes (241):
A3GALT2, ABRA, ACKR5, ACSM4, ADAMTS3, AGXT2, AHNAK2, ALDH5A1, AMPH, ANKRD13B, ARHGAP42, ASAH2, ATP10D, ATXN7L1, B3GALNT2, B3GNT3, BBS5, BCL2L14, BDH1, BSX, C10orf90, C17orf113, C22orf31, C9orf43, CA1,
CABP4, CAMK2D, CBLIF, CBX8, CCDC185, CCDC38, CCIN, CD300LF, CDHR2, CEACAM21, CEBPE, CFAP97D1, CHRM3, CHRNA7, CIMAP1A, CIMIP7, CLEC5A, CLTCL1, CNR1, COL6A5, CPLX3, CPN2, CRTAC1, CSAG3, CSF1R,
CSNK2A3, CSTL1, CYP2E1, CYP4A11, DAPL1, DCAF8L2, DDO, DENND5B, DISP3, DMRTA1, DUXB, DYTN, EMP1, ENO4, FAM135B, FAM180A, FAM209B, FGF16, FGL1, FLAD1, FNDC1, FNDC9, FOXC2, FSHR, GAD1,
GARRE1, GASK1B, GBA3, GBP6, GCSAM, GDPGP1, GLOD5, GP1BB, GPAT2, GPBP1, GPR12, GREB1L, GRIA2, GSTM5, GSTT2, GUCY2F, HBA1, HBG2, HES5, HIGD2B, HKDC1, HLA-DQA1, HLX, HMX3, ICAM2,
IGFL2, IL12A, IL1B, IL37, IL40, INHBB, ITGB7, ITPRID1, IYD, IZUMO4, KCNK15, KLRB1, KPNA1, KRT3, LGI1, LHX5, LIMS3, LIX1, LRRC32, LY9, MAOA, MAPK11, MAS1, MB, MCPH1,
MED26, MMP10, MTNAP1, MUC5B, MUCL3, MYO15B, MYPN, MZB1, N4BP2, NAPSA, NCOA2, NEU4, NKX2-4, NLRP1, NLRP14, NOTCH2NLB, NPIPA3, NPPC, NR4A2, NUTM2B, NXPE4, NXPH3, OCSTAMP, OPALIN, OPRL1,
OR2AG2, OR52K1, OR56B2, OR6C74, OTP, PAX3, PCDHGA4, PCDHGB3, PDCD1, PDCD1LG2, PDE4A, PECAM1, PGA4, PGA5, PGAM4, PITX1, PLET1, PLIN1, PLPP4, POF1B, POLG, POTEF, POU4F1, PPARD, PPP4R2,
PROC, PRSS36, PRSS54, QSER1, RAB41, RAB7B, RASSF10, RDH8, RGPD6, RHEX, RSPO3, SAA1, SAMD11, SAMD7, SCG2, SCRT1, SDR16C5, SDSL, SH3TC2, SIGLEC5, SLC12A7, SLC25A23, SLC26A4, SLC36A4, SLC39A13,
SLC4A9, SLC8A3, SMPDL3A, SNX20, SOCS6, SP5, SPATA21, SPIRE2, SYNGR4, TAOK3, TBC1D10C, TEX13C, TGM1, THTPA, TM4SF1, TMEM203, TMEM45B, TMPPE, TNNI1, TPD52, TRADD, TRIM10, TRIM7, TRPM8, TTLL2,
TUBB8, TXLNB, UGT1A6, VAV1, VTCN1, WDFY2, WNT3A, YIPF7, YPEL4, ZC3H12D, ZDHHC9, ZNF324B, ZNF467, ZNF669, ZNF708, ZNF835
